BRD-K05151076_-666_HEPG2_6.0_h_10.0_um
Homo sapiens, Harmonizome dataset LINCS L1000 CMAP Signatures of Differentially Expressed Genes for Small Molecules

Set type: small molecule perturbation
Association: gene-small molecule associations by differential expression of gene following small molecule perturbation
Measurement: gene expression by L1000 assay

Increased expression (48):
EGR2 FOSB HES1 NEDD9 IER3 SLC7A1 GADD45B MTHFD2 MT1X TACSTD2 JMJD1C RAPGEF5 EGR3 FBP1 SLC38A1 HERPUD1 NIBAN1 ADO NAV2 PHLDA2 HMGA1 NES BHLHE41 HOPX KYAT3
GEM SAT1 AREG ICAM1 NTS DUSP2 LPXN TRIB3 SERPINE1 CRIP2 MAFF ATF3 PCSK5 EGR1 TNC TXNDC9 NR4A1 CFLAR MAP1B ASNS SQSTM1 MCL1 PYGB

Decreased expression (33):
- CXCL12 (C-X-C motif chemokine ligand 12)
- ITM2C (integral membrane protein 2C)
- GRWD1 (glutamate rich WD repeat containing 1)
- RHOBTB3 (Rho related BTB domain containing 3)
- 1060P11.3
- PIK3R1 (phosphoinositide-3-kinase regulatory subunit 1)
- ANXA2 (annexin A2)
- ISOC1 (isochorismatase domain containing 1)
- TOP2A (DNA topoisomerase II alpha)
- AP3S1 (adaptor related protein complex 3 subunit sigma 1)
- HSPA1A (heat shock protein family A (Hsp70) member 1A)
- PAPSS2 (3'-phosphoadenosine 5'-phosphosulfate synthase 2)
- CD36 (CD36 molecule (CD36 blood group))
- FCER1A (Fc epsilon receptor Ia)
- SFRP1 (secreted frizzled related protein 1)
- REEP5 (receptor accessory protein 5)
- RPS11 (ribosomal protein S11)
- PXMP2 (peroxisomal membrane protein 2)
- FRZB (frizzled related protein)
- VCAN (versican)
- MPPED2 (metallophosphoesterase domain containing 2)
- PSPH (phosphoserine phosphatase)
- HOXB7 (homeobox B7)
- CAV2 (caveolin 2)
- OPHN1 (oligophrenin 1)
- SORBS3 (sorbin and SH3 domain containing 3)
- MN1 (MN1 proto-oncogene, transcriptional regulator)
- TNNT1 (troponin T1, slow skeletal type)
- DNAJA1 (DnaJ heat shock protein family (Hsp40) member A1)
- CA2 (carbonic anhydrase 2)
- CTSG (cathepsin G)
- ADRB2 (adrenoceptor beta 2)
- AMFR (autocrine motility factor receptor)
